Gene set: Thiabendazole-10 mg/kg in Corn Oil-Rat-Liver-1d
Species: Rattus norvegicus
Database: Enrichr library DrugMatrix
Set type: genes differentially expressed in rat or human cells and tissues after a compound
Resource: https://ntp.niehs.nih.gov/drugmatrix/

Up-regulated or higher (283):
Gclm, Hibadh, Klkb1, Ugp2, Rab3ip, Fmo5, Fetub, Pbld1, Cyb5a, Mgmt, Slc40a1, Proc, Xylb, Psat1, Fabp1, Sc5d, Reep6, CES5, Abtb1, Gpm6a, Clk4, Ywhag, Iars1, Cand1, Idi1,
Slc22a7, Adra2b, Adh4, Ubl3, Mtss1, Tmed2, Puf60, Tmt1a, Pck1, Serpind1, Sult1e1, Gsta2, Mrpl32, Aifm1, Pemt, Cyp7a1, RGD1565157, Dhtkd1, Herpud1, Dio1, Acat1, Hpn, Sparc, Asgr2, Pgrmc1,
Tbca, Sars1, Slc22a18, Cnn3, Dpys, Zfp189, Zfp354a, Lrp11, Hprt1, Txnip, Cyp3a18, Apoa1, Hmgcr, Akr1c14, Eif2s1, Apoa2, Col18a1, Ppp1cb, Hadh, Hnrnpm, Cbr4, Polg2, Tmed7, Decr1, Ttn,
Araf, Gstm1, Gsta3, Nme1, Baat, Nr1i2, Cebpa, Eef1b2, Gars1, Eif4ebp1, Smad5, Acaa2, Atp6v1c1, Aox1, Rpl10a, Pitrm1, Ppp2r5e, Dnajb9, Ubqln1, Canx, Erlin1, Cbfb, Rnf128, Pnpla2, Wfdc2, Hexa,
Cxcl1, Npm1, Cyp2a2, Retsat, Lurap1l, Pabir1, Kmt2b, Dpyd, Scp2, Btf3, Cyp2e1, Cldn3, Serpina3n, Fndc3a, Mat1a, Mpc1, Rps3a, Eif3h, Arl1, Ftcd, Gc, Hnrnpk, Rpl23, Slc2a2, Enpp2,
Acadm, Asns, Ephx1, Klf15, Myadm, Unc5a, Plg, Slc25a33, Dhrs1, Nupr1, Cyp1a2, Mtarc2, Mdh2, SULT1C1, Yipf1, Lgals8, Sdc2, Plbd2, Hsd17b2, Bri3, Eif5, Ehhadh, Akr7a3, Mfn2, Hadhb,
Rnf10, P4hb, Cdo1, Smim14, Ivns1abp, Pnp, Rnf139, Fads1, Spp2, HSD3B, Cpt1a, Fabp7, Cops9, Ccs, Rbis, Serpina7, Hsd3b7, Map2k5, Slc37a4, Fam162a, Azgp1, Sfr1, Aldh3a2, C5l1, Tarbp2,
Cp, Rnase4, Emc3, Tardbp, Rpl39, Stt3b, Pxmp4, Akr1d1, Bet1, Fam111a, Galnt11, Cyp51, Sert1, Prdx1, Ugdh, Hspa8, Mbl1, Il6st, Rps10, Srsf11, C13h1orf115, A2m, Lamp1, Bckdhb, Cavin3,
LOC679725, Csad, Slc6a13, Rps19, Tmem14c, Fmo1, Zfand6, Lars1, Acsl4, Ces1e, Psme1, Sec23b, Nnt, Glyatl2, Jade1, Pmpca, Sar1b, Vps29, Tsku, Rps11, Abcb11, Slc27a2, Rps17, Hacl1, Arf4,
Ctsc, Rab5if, Abcb6, Serpina10, Sdf4, Bnip3l, Timm13, Cox7a2l, Slc10a1, Stradb, Itih4, Ptgr1, Naxd, Afg3l2, Rps6, Rps20, Lmbrd1, Slco2b1, Pcmtd2, Ei24, Furin, Dram2, Tm9sf2, Trap1, Hmgcs1,
Selenow, Atp5mc3, C4bpa, Cfi, Pxmp2, Mrpl9, Enc1, Ankrd46, Acadvl, C9, Il6r, Ugt2b15, Msmo1, Tgoln2, Stbd1, UGT1A6, Alas1, Fads2, Rbp1, Tram1, Cdc50a, Amacr, Serpina3c, Pah, Slc3a2,
Eef2, Rdh16, LOC685548, Pfkfb1, Ibsp, Rnf5, Gstt3

Down-regulated or lower (317):
Ctss Fth1 Psmd13 Esd Cuta Taldo1 Acsl3 Gk Id3 Itih3 Cox7b Acadl Serpina3m Rpl29 Cd8b Psma4 Adtrp Ppp2ca Atp6v0b Dpm2 Wbp11 Me1 Sub1 Gbe1 Mrps7
Ntmt1 Adh1c Ephx2 Atp1b1 Slc39a4 Ndufb11 Banf1 Tacr1 Pdia4 Rrp7a Lhpp Slc25a30 Sult2a1 Apoe Bach1 Lipc Mpst LOC302085 Atp5mc1 Depp1 Akr1a1 Pacc1 Nr1h4 Apoa5 Rab38
Sdhb Son Tent2 Atp5f1c Pgap6 Insig2 Nit1 Camk1 Khk Hp Use1 Fgb Ubl4a C1qb Psme4 Chka Jun Urah Bmal1 Gls2 Ca5a Osgin1 Sod1 Coq9 Cmtr1
Mtarc1 Atp5mc2 Popdc2 Gckr Rida Pnrc1 Vtn Grhpr G0s2 Txn1 Cyp2c22 Sumo3 Aadat Psme2 Uqcrh Glod5 Pdia5 Cfl1 Gnmt Copb2 Psmb3 Lypla1 Tmem97 Nedd8 Fam98a
Pon1 Psmc2 Id2 RT1-DMb Nfe2l2 Plk2 Psma1 Adora3 Dcxr Pgam1 Secisbp2l Asic3 Slc22a1 Kynu Mvk Etfb Rab29 Atp5f1a Haao Enpp3 Serping1 Insyn1 Alb Gabarap Prodh1
Pgrmc2 Mcee Hspa5 Mrpl15 Mrfap1 Pccb Tmem205 Tyrobp Napa Fbxo7 Cyp2c6 Srsf5 Kank1 Atp5po Eci3 Ndufb10 Nsdhl Lcat Vkorc1 Tsc22d1 Fbxo9 Helz2 Cd14 Ca3 Pkig
LOC100125365 Pts Notch2 Fasn Rnf8 Aspg Tle5 Avpr1a Skap2 Dusp3 Vdac3 Chpt1 Adipor2 Mgst1 Wdr83os Mrps16 Cideb Macrod1 Ahcy Btg2 Ndufa3 Fbp1 Txndc12 Ndufs7 Inhbe
Ndufaf8 Ivd Tmem254 Csrp1 Serf2 Itpa Nrep Ldha Rpl12 Park7 Timm8a1 Gorasp1 Cox5a Ctsh Rcbtb2 Rad23b Slc38a3 Hsd17b6 Rarres2 Tmed9 Trappc5 Cisd3 Jtb Mif Hrg
Swi5 Pet100 Snrpel1 Hmga2 Rexo2 Tst Tmem176a Gmfg Churc1 Agpat2 Psma5 Ufsp2 Lamp2 Sigmar1 Isyna1 Cycs Hacd2 Urod Kctd6 Rps7-ps20 G6pc1 Gda Cd74 Tprg1l Prelid1
Tubb4b Dnajc3 Mrpl41 Rps15 Ppp1r3c Cyp2c11 Rbbp7 Vps51 Ldhal1 Nme3 Tat Gamt Clpx Acly Calm2 Shmt2 Akap4 Cmbl Mrpl43 Ndufb7 Lman1 Nop10 Rpl10 Tbce Ang
Psma2 Psmg1 Hsd17b10 Rdh7 Prodh2 Echs1 Cisd1 Hebp1 Sec11a Phb2 Sqor RGD1561181 LOC120101643 Clta Tmem183a Cd63 Srd5a1 Sts Prph Sult1a1 Stac3 Nipsnap1 Amfr Rack1 Ndufb8
Cyp2f4 Tln2 Mrps35 Maob Cdc42 Pmvk Cept1 Slc25a3 Litaf C1qbp Rps8 Ethe1 Pttg1ip Tmem50a Ran Pecr Phlda3 Myo1b Ebp Icam1 H1f0 Comt Smpd1 Cd302 Papss2
RT1-Da Man1a1 Slc25a25 Psmb4 Pigr Ppa1 Micos10 Eif2s2 Atp5mf Pdia3 Bola1 Dnase1l3 Pgk1 Glul Snx3 Apcs Zfp36l1
